Perturbed factor: MYC (DataSet_03_182)
Species: Homo sapiens
Database: KnockTF
Method: differential expression after knockdown or knockout of a transcription factor or cofactor; direction is not given

Most changed genes, in the source's order (500):
NELL2, PCP4, ATP2B4, P2RY6, ASCL1, FGF13, SCIN, ENTPD1, ADAM2, TMEM45A, CYP1A1, UCA1, UPP1, AGR3, LXN, NPY1R, MGLL, SLC39A7, RBM24, PUDP, APOD, PGCKA1, HMCN1, INHA, S1PR3,
SYNGR3, RAI2, TFF3, LHX1, NFKBIZ, CD14, CXCL12, ID3, SERHL2, CALB2, GCNA, RHOBTB3, LIAS, USE1, ISG20, CDCA7L, TRIM16, SLC16A2, NPM3, LIMA1, DCP1B, KCNE4, TAF12, MYO1E, GLCE,
C1QTNF6, ANXA3, C6orf141, SCUBE2, WNT2B, PKIB, MNS1, RHOU, GNE, UBE2E2, UGCG, SASH1, NPY5R, KRT6A, MYLIP, EXTL2, H2BW2, FHL1, PRKAR2B, SLC22A1, UXT, GALNT6, BLNK, SYBU, CCT6B,
SEMA5A, PIPOX, HMOX1, MAP2, CENPH, CA2, SDHAF4, SKA1, KCNN4, PGLYRP2, EFCAB7, SGK1, GJA1, PGBD5, TLE2, MAP3K12, PKD2, SLITRK6, TUBB2A, TMEM117, TGIF2, LRP8, STT3A, CPPED1, SLC7A5,
L1CAM, UAP1L1, CHIC2, SNRNP40, RBMS1, IFI6, GBP3, SYTL2, MCOLN2, SLC16A9, ALDH6A1, CAMK2N1, GRB14, CPB1, FRAT1, RAB39B, GDPD3, SLC44A3, CCNYL1, TFAP2E, QTRT1, SOX3, HSPB8, ACSL1, MARCKS,
CPXM2, F8, COL4A5, SLC9A7, IGF1R, IFI44, INHBB, BKGD, KLK11, AGR2, ELOVL2, IFT88, MT1X, WASF1, MXD1, NPNT, S100A16, CEP68, GDAP1, GLUD1, RHBDD2, FHL2, OGFRL1, CAPG, ROBO1,
SULT2B1, DNAJC12, CYP4F11, SERTAD3, CLMN, POLR2G, IGFBP3, DDAH2, UGT2B15, BZW2, TMPRSS2, NFE2, DSN1, MYO1A, PGF, DPEP3, SULF1, ATP11A, COXFA4L3, ULK1, PADI3, TMEM209, SHISA4, MACC1, STARD5,
NMU, PLEKHH1, COL4A6, WWC3, FLNA, DBIL5P, EFHD1, GPAT3, MAD2L2, PSTK, HSF2BP, ST6GALNAC1, SLC16A6, BAMBI, PPP2R5B, CD70, S100A9, ALDH3A1, CDX2, BACE2, PAQR6, FSCN1, VTCN1, MT3, ABAT,
CDKN2B, ABCC3, PMP22, PHF1, ARNT2, HIBADH, P2RY2, EZR, ABCG2, TBC1D5, PARK7, IZUMO2, SLC4A3, MDK, PTCD2, SYT17, DAND5, CAMLG, ADD3, PSD, ELAPOR1, DIO1, FOXA1, GPR158, LYPD6,
GIMAP2, NCK2, CNOT8, ELP2, MIX23, CRISPLD1, RPA2, SNHG32, MOV10, MARS2, MEX3B, S100A8, EMX1, FSD1, SLC2A10, IFT52, GPA33, SP6, NUP42, S100PBP, H1-6, KRT24, SHISA2, FAM131C, EMILIN3,
SLC26A2, ATXN7L2, RAB15, PIGV, SUMF2, ENO2, ARHGAP18, NACA2, TCIRG1, LOC339803, ANO8, FRMD6, B3GNT8, FAM178B, FAT1, ANKRD36B, ABCC2, MT2A, PPP1R15B, FKBP10, TRPC2, HEY1, HPDL, SPATA18, PCSK2,
CMYA5, C22orf31, NEBL, CASKIN2, KLHL5, TMEM64, COL3A1, ANKRD37, LAD1, NDP, SCNN1B, LINC01588, DAB2, LIN7A, PSG9, STEAP1, VAV3, DCD, SRGAP1, TNFRSF1A, ASB13, PRPF40B, MME, DPF2, VEGFA,
RPUSD4, DHRS11, ACAD8, DNAJB2, IER3, TPM4, TIGD2, PLS1, LYPD5, TESC, CLDN12, SEPSECS, GYS1, SEMA6A, STING1, PSMB8, BATF2, CTF1, MAP1S, KIF16B, ALG8, ARL15, SRSF6, FMO1, MATR3,
HSD17B14, PARM1, SCGB1D2, HADH, LYZL6, IFT70B, CD83, NOS3, GPR146, NCAPD3, SLC39A1, FKBP1B, DRD1, FAM184B, PSENEN, ZNF239, HEATR4, LTB4R2, FOS, CDC25B, KIF18A, TCHH, HINT3, PPIB, TOB2,
SPECC1L, SYP, WASF2, CIMIP2A, SELENOO, ERMAP, UGDH, LELP1, SCARB2, MSI1, SAAL1, BMPR2, DDOST, ANKMY2, PRG4, KLHDC7B, HERC5, ABCF3, TGM1, RNF43, MRPS18A, CTSH, MANSC1, PHGDH, UPK3A,
PLEKHG6, KHDC1, ID2, DNAJC14, OSR2, MRTO4, CASP7, SIL1, RAB43, PARP9, PTBP2, TIMP4, EPHX2, HBD, COLQ, ABCD1, PGBDF, FZD6, RIT1, PCDH8, GATA6, IFT38, HIGD1A, FXYD7, RTN4R,
CHGA, ZNF420, QSER1, TMEM65, ZFAND1, KLK6, RHOD, KCNJ2, CXXC1P1, SH3BP5, ZNFX1, RPA4, MT1H, SLC38A5, GPR143, GPR87, REEP4, TMEM31, ETAA1, PIP4K2A, DZIP1L, CDR2L, CCND1, CALCR, NUDT18,
PON2, LRP2BP, LHFPL2, COL23A1, ONECUT3, MEA1, TNFRSF13C, C9orf152, CYP24A1, UAP1, TPK1, PNMA1, LOXL2, SH3BGRL, HMGB3P1, PKDREJ, PDP1, LCE1B, XRCC2, ALAD, TESK2, TIMP3, RAPSN, TSPAN14, TBC1D10C,
ANP32E, CTHRC1, C3orf36, FOXC1, SEPTIN1, ITGA3, AGRP, ERI3, MAP2K6, NSMCE1, ENPP5, CACNG4, LETMD1, TSKU, CACNG7, TMEM151A, ZBTB6, SLK, MAP7D1, SIDT1, C8orf48, ILF2, USP51, C12orf76, MYOG,
INTU, ELOVL4, THNSL1, ENPP1, EDN2, CMPK2, CCNA1, GABPB2, MEIS2, IFIT1, OSTM1, ARRDC3, AHR, TOMM34, PRRG1, PNLIPRP2, PXN, TRUB2, HHATL, KIF12, SEC14L5, TMEM42, ZPBP2, GALNT7, FLRT3
